Organism: Homo sapiens
Source: Harmonizome dataset NIBR DRUG-seq U2OS MoA Box Gene Expression Profiles
Set type: drug perturbation
Association: gene-drug perturbation associations by differential expression of gene following drug perturbation
Measurement: gene expression by RNA-seq

Increased expression (1):
ADAM18

Set: MA-58-RR04_0.01uM
Dose=0.01uM, VU-0238429, M5 positive allosteric modulator targeting CHRM5 (Novartis, 42633508)
Link: https://pubchem.ncbi.nlm.nih.gov/compound/42633508
